# Cell-essential genes in Panc 10.05

Organism: Homo sapiens
Source: BioGRID ORCS
Library: Human CRISPR Library v.1.1 (CRISPRn, knockout, Cas9)
Format: Pool, negative selection
Genes scored: 17995
Analysis: BAGEL
Hit criterion: Score.1 (Bayes Factor) > 0.0
Study: Behan FM (2019), PMID 30971826

Genes with a Scaled Bayesian Factor (BF) greater than 0 were identified as fitness genes (hits) for this cell line in this CRISPR screen. The modified BAGEL analysis computed gene-level BFs by the sgRNAs by averaging them instead of summing them. A 5% FDR threshold was used.

Hits (1109):
H2BC7, KIF11, PABPN1, RPL15, RPL19, LCE1E, RPL37A, YRDC, SF3B4, RPS15A, RPS18, YARS1, CKAP5, ANAPC10, MAD2L1, RPS4X, CDC45, GTPBP4, PHAX, CIAO3, CLP1, UFD1, RPS19, RPL31, RTF2,
CDC7, PUF60, GTF2B, RPL21, RPL18A, RPL13, ATP6V0D1, DTL, POLD1, PCNA, POLR2B, PSMA2, SF3A3, PSMC3, FAU, RPL32, CSE1L, SNRPD1, TICRR, PPIL2, SRSF2, DARS1, RPL5, SRP54, RPL8,
RPS12, PRELID1, INTS11, RPL23, GINS1, LSM2, RPL27A, POLA2, DYNC1I2, RPS20, SUPT5H, POLR2C, SF3B3, PRPF38A, U2AF1, CDK1, SEC61A1, HNRNPK, POLR2G, YJU2, PRPF19, IGBP1, CTDP1, POLR1F, WEE1,
UBL5, THOC2, SRSF3, SNRPG, SNRPF, SNRPE, SNRPD3, SNRPA1, SMU1, SF3B5, SF3B6, RPS28, RPL34, RGPD6, RAN, PSMB4, PSMA7, PSMA6, PSMA3, POLR2F, POLR2A, PLK1, NPIPA5, SNU13, FAM86B1,
CDC27, BCL2L2-PABPN1, ATP6V0C, RPS23, RRM1, RPLP1, H2BC9, SARS1, PSMB3, EIF3B, EIF1AX, PKMYT1, DHDDS, NUS1, PPWD1, RPS7, INTS9, RPA1, VCP, GSPT1, RUVBL2, H2BC15, CCND1, CDC20, BCL2L1,
XAB2, UBTF, CCT8, ARIH1, ELOB, SF1, RPL3, PSMC2, ERH, HINFP, QARS1, PHB2, COPS5, TRAPPC8, PSMD11, PHF5A, CDT1, RPS15, RPA3, DDX56, LSM7, PAFAH1B1, NAPA, RPS3, PSMD6,
EIF4A3, RPL12, DDB1, PLRG1, YKT6, RBX1, RPS16, SAP30BP, SDAD1, VPS28, DYNLRB1, UBE2I, PSMB5, ELOC, CHMP6, ATP6V1A, NRDE2, MDN1, MCM7, COPB2, CDC5L, RPL11, PSMB2, POLR2D, WDR33,
ECD, CRNKL1, FBXO5, SUPT6H, PSMD2, TCP1, TPX2, ABCE1, NUF2, SCD, IK, GYPE, NEDD8, NUDT21, RSL24D1, CDC16, MAT2A, RPA2, SART3, CDC23, DBF4, SEC61G, RACGAP1, CPSF3, NDUFC2-KCTD14,
SPDL1, SCAP, BRF2, RRN3, CARS1, CTCF, PSMC4, GINS2, PRIM1, ACTR10, ARL2, RBMX, PSMC5, RPS8, CCNA2, MED4, RPL22, KIN, KRAS, MCM3AP, CFAP298, DENR, LSM3, CNOT3, TSG101,
SNRPD2, ALG11, LSM4, EFTUD2, RANGAP1, CHMP2A, RCC1, PSMC1, SPC25, RBM17, PRPF8, PTPN23, MED20, DONSON, CDK11A, MCM10, PPP1R10, EIF3D, RPAP1, RPL23A, RPSA, PRPF31, CHEK1, SDE2, USP37,
PCBP1, PPP1R8, USPL1, RBM14, GTF2E2, RPL26, LTO1, CDC123, PSMD3, PPIL4, NSF, MCM2, NAA50, PWP2, RPAIN, POLR2H, NARS1, PHB1, ESS2, URI1, NUTF2, NCBP2, ARCN1, UBA52, AQR,
KAT8, GPN2, EAPP, UPF2, PRELID3B, HNRNPL, LSM5, RTEL1, RPS11, TSR2, AKIRIN2, SUPT16H, SOD1, SNAPC1, SNAPC4, COPS2, NIFK, RPF2, RPS21, RPL17, MFAP1, MAK16, SRSF1, MED11, UTP11,
POLR3A, POLR2E, PSMB1, THAP1, RPL7, NAA38, SNAP23, ATP6V1H, MED18, ALG1L1P, EIF1, PSMB7, USP39, IMP3, AURKB, SACM1L, SNRPB, EIF2B4, ATP6V1E1, TAF1, EIF2B3, NPLOC4, MED28, TTF1, NOP58,
RPL36, COPA, MED31, EIF4A1, PRPF4, ATP6V1B2, COPB1, PSMD12, RPL14, BUD23, MYC, CREBBP, EIF3I, UBE2M, NUP133, KRTAP9-4, SF3A1, EEF2, FECH, GTF2A2, EIF2S1, RHEB, SNW1, LARS1, H2AC14,
RUVBL1, RPS9, WDR70, PSMD14, YY1, UBE2L3, RPS5, SPOUT1, NCBP1, CCT2, KRTAP4-11, RBM39, UROD, RPL10A, TRAPPC3, GMPPB, RPL18, LTV1, ISCU, SNRNP200, RHOQ, CHAF1B, SSU72, PLA2G10, HMGCS1,
RPS24, DUT, XRCC6, CDC6, DDX10, PSMA1, ABCB7, SF3A2, BRF1, SPC24, PRAMEF6, HCFC1, ELL, RPLP0, TXNL4A, SLC9B1, MED6, GPN1, TBC1D3F, RABGGTB, NCAPH2, SBNO1, SEC13, BMS1, HMGCR,
CENPK, PSMC6, BUD31, INTS4, PPIAL4G, LDHA, ZNF207, CDC26, EIF2S2, SENP6, TNPO3, POLR2L, ATR, EIF2S3, SGO1, CCT3, SNAPC3, COPS6, CCNK, NOL10, LRRC37A3, RBBP5, XRN1, NUP205, RPF1,
EIF4E, INTS6, WARS1, PSMD13, TUT1, KPNB1, EIF3F, EIF5, PSMA5, MCM5, COPZ1, CENPW, ATP6V0B, POLR2K, WDR46, EXOSC6, DHX15, POMP, VPS25, RRP9, NFYC, UTP15, RBBP8, THOC3, RRM2,
RAD21, NPAT, POLR3F, UBA1, RPL30, H2AC15, SON, HNRNPH1, THOC5, RPL24, GOSR2, CLNS1A, NMD3, TAF1A, U2AF2, WDR3, CDC73, RPP38, KIF23, PRPF40A, RPL7L1, TSLIG1, DDX47, DHX16, TFIP11,
MED22, GNL3, SFPQ, RPL27, H2BC4, NUP155, DDX18, ALG1, H2BC3, INTS5, DYNC1H1, HEATR1, NUBP1, AAMP, GMNN, DDX54, RPL38, SNRPB2, DHX37, POLD2, PGAM4, TTC1, TOPBP1, CHAF1A, ATP2A2,
RBBP4, CUL3, U2SURP, EIF3A, RPS2, NKAP, TFDP1, CCT6A, EXOSC9, EPRS1, KCMF1, SAP18, PSMD4, PDCD11, GGTLC2, THAP5, ANAPC1, PKN2, RNF113A, RPS14, PRPF38B, ANAPC5, SNAPC2, CDC40, NCAPG2,
TRIM49D1, GPS1, CDC42, NOP16, SRSF7, MED27, TUBB, RPS27A, ST3GAL6, SRPRA, DAD1, PAF1, RHOA, SEM1, KRTAP5-10, PSMA4, TARS1, UTP20, TUBA1C, MEPCE, SMC4, VARS1, HTATSF1, INTS2, NUP160,
PRPF3, BORA, ACOX1, TPR, CHCHD4, MED30, POLD3, POLE2, RBBP6, GINS4, CFLAR, RPP14, PPP1CA, PSMD7, FARSB, DDX5, PRAMEF5, MCM6, PFDN6, ASH2L, PCF11, GBF1, ENY2, GNL2, SMNDC1,
SIN3A, YPEL5, UBE2N, SNRNP27, RIOK1, POLR3E, NUDT4, PSMD1, IFITM3, WAC, SBDS, SYMPK, CCT7, SNRNP35, RAE1, COX7B, H2AC16, POLA1, H3C13, PLGLB2, CWC22, HAUS3, MPHOSPH10, WDR43, CDH1,
PEX13, CPSF2, PTBP1, LUC7L3, DDX24, RACK1, TIMM44, SCFD1, RPL35A, HSPE1, ACTL6A, POLR2I, RPS6, RPL7A, EIF6, WDR82, NDE1, ICE1, WDR73, TM2D1, H2BC6, POP4, SRP9, BAP1, PRPF18,
RCL1, BYSL, PSMG1, CSTF3, SRRM1, KANSL3, RPL36A, EIF2B5, UBAP1, YAE1, TRIM37, S100G, NAA15, TMEM258, SRRT, TIMELESS, TAF1B, RNGTT, COPE, H2BC11, CLSPN, RBMX2, SNRNP70, DDX41, HAUS1,
NUP88, BUD13, TBL3, RIOK2, ABT1, SKA3, SMC3, YTHDC1, RPS13, INTS7, KRTAP5-6, PCBP2, WBP11, AURKA, TP53RK, KARS1, BAZ1B, RTF1, AFG3L2, RAC1, RRP12, RPL6, CAPZB, WDR7, MTBP,
EMC3, RNPS1, SF3B2, PLK4, ZNHIT2, ZNF148, TIMM13, PSMB6, AKR1B15, BRIX1, NSA2, KANSL2, PRC1, ATXN10, RFC4, ZCCHC9, EIF5B, TRMT112, MCM4, ERVW-1, RPL4, AARS1, ANAPC2, RPL35, DIMT1,
ANAPC4, ZNF830, GPKOW, SSX2, CHMP3, MASTL, MTREX, PRPF6, UBB, ATP6V1G1, HNRNPC, CENPE, WDR77, RPL13A, BCAS2, IPO13, CCDC174, TERF1, POLR1C, TONSL, TRRAP, MRPS21, CTR9, POLR3B, INTS8,
EBNA1BP2, RRP7A, KIF18A, BTBD7, TIPIN, MED17, MMS22L, DHX8, GTF2F2, UTP25, PABPC1, INTS3, ZNF335, KRTAP5-11, KRR1, GTF2A1, DHX38, SS18L2, NRBP1, HDAC3, RNF20, EFL1, FSAF1, CDC25B, SRP19,
BIRC5, CSNK2B, ANKLE2, CRCT1, CDC37, RAMAC, WDR12, TPTE2, DEFB129, CDK7, TRAPPC2, MED21, METTL14, GARS1, RBMXL1, CRCP, UXT, DNAJC8, TFEC, NOP56, TOP3A, TOMM40, ZC3H13, RPLP2, NASP,
LCE2C, PDRG1, FAIM, TOE1, FTSJ3, MIS12, MED19, MED9, FOSL1, NDC80, KNL1, FDX2, PFDN2, BUB1, PTPN11, GTF2E1, DCTN2, LCE2B, VPS37A, USP10, YWHAE, TSR1, POLE, MED26, ZBTB11,
CLTC, FAR2, CENPN, NUP50, MED10, EIF3E, RFC3, GGTLC1, SF3B1, UBE2C, AHCTF1, LENG8, RPTOR, NFYA, DBR1, SMC1A, TCERG1, RBM19, SSX4, NVL, VIRMA, H2BC8, ZNF85, ZNF429, TUBA1B,
PAM16, POLR1B, PRMT5, HNRNPA1, TANGO6, ATP6V1D, GEMIN8, ARF4, LCE1F, H2BC5, CACTIN, NDUFB9, PDCD7, UTP18, GPN3, BRAT1, TINF2, NAA10, BUB1B, EMC7, EEF1G, PTMA, SRSF11, MCRS1, TMEM183A,
NDUFB3, MAX, GRB2, CENPM, RAB6A, CCT5, AGR3, CCNB1, TARDBP, CHERP, EIF2B2, PGGT1B, DDX20, 729574, TBCB, TAF12, SRRM2, WDR5, OGDH, LCE2A, NUDC, NUP214, UPF1, ATP6AP2, INTS1,
USP18, LY75-CD302, PRP4K, WFDC9, CDK9, NUFIP1, PES1, PRKAR1A, DDX23, KRTAP21-1, NAT10, TUBGCP6, DAP, UQCRH, DDX51, LAS1L, SEC61B, POP1, AMD1, GOLGA6A, POP5, SPRTN, PSMG3, STN1, IMPDH2,
IPO7, ZC3H8, PDPK1, MBTPS1, PRR13, EXOSC7, FMC1-LUC7L2, ECT2, ILF2, XRN2, NCAPD3, NOP9, UBE2NL, DEXI, UBE2S, NOP14, RAB14, ZNG1C, COPS4, RPAP2, LIMS3, RRS1, FBXO11, TOP1, SKA2,
MBTPS2, GNL3L, CMTR1, EIF3C, PIGY, RHOT1, PICALM, NUP54, YEATS4, NCAPG, HUWE1, C18orf32, TTC27, RAD51, NHP2, BCCIP, RBM42, TRIM61, VMP1, CCDC59, SVBP, NCAPH, GGPS1, POTEG, NOPCHAP1,
NAA20, DCTN3, ATP6V1C1, NOL6, CMIP, SKIC8, TCOF1, KRTAP4-8, THOC1, PARL, PAK1IP1, H2AC17, ERCC6L, ZNG1A, PPP1R12A, MMGT1, ALYREF, RPS10, ISY1, TCEAL7, COX7C, CRKL, RFC2, MTRF1L, DDOST,
PPP1R11, DMAP1, MIXL1, FAM91A1, PPP2R1A, PDS5A, UBE2V1, UGT1A9, ARGLU1, PNISR, DHX9, ATP5MG, MARS1, PMPCA, RBM22, ILF3, TRIM48, CIAO2B, NEDD1, PTP4A1, DCTN6, ELOVL4, H2BC13, DSN1, NUCLEOLIN,
NUP153, ARPC3, WBP1, WDR75, ANAPC11, OTOP1, PRAMEF22, TOP2A, AATF, DDX52, OLA1, LSG1, NSL1, NFYB, SMG5, EIF3CL, SRBD1, FKBP1A, VTI1B, RSL1D1, TAS2R19, FAM32A, BUB3, ZPR1, CRIPT,
NUP58, SPRR2G, UBA2, SNUPN, POLR2M, TLK2, NOL9, INS, ORC1, YBX1, MTOR, ACTR3C, FARSA, EP400, NXF2, GEMIN7, CLASRP, BCLAF1, SRP72, PTMS, SRP68, NOC4L, METTL15, RFC5, INCENP,
NOL12, SNF8, RFC1, TXNL4B, RBM48, ZC3H4, PWP1, PRAMEF11, CDK4, ACTR2, DDX17, NOL7, SKA1, TBL1XR1, CENPC, SNX25, NUP98, DUXA, EEF1B2, EIF2B1, SDHC, NOC2L, CENATAC, RRP15, ATP6V1F,
TMED10, PPP1R2, SMARCA5, PPIA, VHL, RBM25, SYF2, WASL, RPL28, GEMIN5, ISCA1, LSM6, KIF14, DDX49, PREB, PDCL2, TNP1, HNRNPF, EIF3J, GINS3, TTC19, SNAPC5, PALS2, HYPK, POLR1H,
KRTAP5-1, H3-4, UBE2D2, GNAQ, KAT5, DEFB106B, HAUS7, IPO11, ING3

Cells: Panc 10.05 (Pancreatic Ductal Adenocarcinoma Cell Line)
Setup: Timecourse, 14 Days
Phenotype: cell proliferation
